Organism: Homo sapiens
Source: Harmonizome dataset CMAP Signatures of Differentially Expressed Genes for Small Molecules
Set type: small molecule perturbation
Association: gene-small molecule associations by differential expression of gene following small molecule perturbation
Measurement: gene expression by microarray

Increased expression (100):
MYT1, FBXL7, TNFAIP6, HS3ST1, L3MBTL1, CA12, PPP3R1, SLC5A2, KYNU, IL1R1, PCDHGB5, LILRB3, MRAS, PTP4A3, PCBP4, ETV5, KRT31, SLC25A44, MCPH1, HSPA1L, SYT11, NKTR, NMT2, MECOM, PAX1,
ATXN2L, NECAB2, PTCRA, CACNG4, SRRM2, CHRNA3, LOC157562, STC2, VCAN, ATF7IP, CD38, TCF7L2, DACH1, RGS6, TRIM15, NIPAL3, ZNF696, GRIK5, EFR3B, DDR1, NPIPB3, CD177, CFP, BMP7, COQ6,
FCN1, ARHGEF11, MS4A4A, DOK3, NUMA1, ARL4C, PLSCR3, PVR, CACNG1, SIRPB1, CD3D, NEB, ANGPTL2, DAPK2, TCF4, PCSK6, OMD, ZC4H2, ZC3H7B, PPP1R16B, NOL3, SYNGR1, SCAND2P, PSD3, EMID1,
KIF25, DHODH, TRAF3IP3, KANSL1L, TREM1, MRTFA, PATZ1, AP2A2, FRMD8, ZNF235, DHRS3, AOAH, RIMBP2, EFCAB14, PENK, KRT85, FOXA1, P2RX5, DLX4, SCD, RPS6KA6, NF2, LILRA2, PIGA, MTSS2

Decreased expression (100):
AAAS, ACAD10, ACTMAP, ACTR8, AGO4, AKT1, ALG12, AP1G2, B4GALT2, BAK1, BMP15, BSCL2, BTF3P12, C11orf71, CAPN5, CBR4, CBX4, CBY1, CCDC85C, CCL2, CIRSR, CLCN6, CLEC7A, COG4, CPT2,
CSF3R, DDX54, DRC8, EDAR, EFHC1, ELAC1, ERN2, F3, FAM114A2, FAM86B1, FHIT, FHL3, FKBPL, GNG4, GOLM1, GRINA, H2AC14, H2AC25, HNRNPA3P1, IFT81, IL2RG, IMPACT, IPPK, IREB2, ITGA2,
KAT2B, KMT5A, L2HGDH, LAX1, LINC00339, MAGEB2, MILR1, MLYCD, MUTYH, NAG18, NCS1, NLK, NUDT6, PAN2, PCYOX1L, PDP1, PIR, PKN1, PRKAB2, RIN1, RNF167, RPL23AP7, RWDD2B, RXYLT1, SENP2,
SGTA, SLC10A3, SLITRK5, SPATA2L, SRD5A3, SSBP3, STAG3, SUGP1, SURF2, SYNJ2BP, TBX19, TBXAS1, TET3, TEX264, TLCD3A, TMEM134, TRIM66, TRMT1L, TSPAN13, UGGT2, UNC119, UNKL, VPS8, WDR91, ZNF701

Gene list: griseofulvin-2332
